Organism: Homo sapiens
Source: Enrichr library LINCS L1000 Chem Pert
Set type: genes differentially expressed after treatment with a drug or compound
Resource: https://clue.io/

Up-regulated or higher (138):
- MCOLN1 (mucolipin TRP cation channel 1)
- MEF2C (myocyte enhancer factor 2C)
- SULT1A2 (sulfotransferase family 1A member 2)
- GPNMB (glycoprotein nmb)
- NR4A3 (nuclear receptor subfamily 4 group A member 3)
- CADM1 (cell adhesion molecule 1)
- TM7SF2 (transmembrane 7 superfamily member 2)
- BNIP3 (BCL2 interacting protein 3)
- CACNA2D2 (calcium voltage-gated channel auxiliary subunit alpha2delta 2)
- EGR3 (early growth response 3)
- NEDD4L (NEDD4 like E3 ubiquitin protein ligase)
- TRPS1 (transcriptional repressor GATA binding 1)
- HSPA2 (heat shock protein family A (Hsp70) member 2)
- SLC6A8 (solute carrier family 6 member 8)
- TPST2 (tyrosylprotein sulfotransferase 2)
- NFIL3 (nuclear factor, interleukin 3 regulated)
- MX1 (MX dynamin like GTPase 1)
- HS2ST1 (heparan sulfate 2-O-sulfotransferase 1)
- AVPI1 (arginine vasopressin induced 1)
- ISG15 (ISG15 ubiquitin like modifier)
- EZR (ezrin)
- CCNG2 (cyclin G2)
- NR4A2 (nuclear receptor subfamily 4 group A member 2)
- PROM1 (prominin 1)
- INSIG1 (insulin induced gene 1)
- ZNF331 (zinc finger protein 331)
- PSAP (prosaposin)
- PIK3R3 (phosphoinositide-3-kinase regulatory subunit 3)
- RGS2 (regulator of G protein signaling 2)
- NCF2 (neutrophil cytosolic factor 2)
- DAPK1 (death associated protein kinase 1)
- MYH10 (myosin heavy chain 10)
- FOSB (FosB proto-oncogene, AP-1 transcription factor subunit)
- DAG1 (dystroglycan 1)
- PNP (purine nucleoside phosphorylase)
- H2BC5 (H2B clustered histone 5)
- GNAI1 (G protein subunit alpha i1)
- CDKN1A (cyclin dependent kinase inhibitor 1A)
- TOB1 (transducer of ERBB2, 1)
- ATP1B3 (ATPase Na+/K+ transporting subunit beta 3)
- CTSV (cathepsin V)
- BTG2 (BTG anti-proliferation factor 2)
- SERPINI1 (serpin family I member 1)
- GMPR (guanosine monophosphate reductase)
- LAGE3 (L antigen family member 3)
- FDFT1 (farnesyl-diphosphate farnesyltransferase 1)
- FUCA1 (alpha-L-fucosidase 1)
- THBD (thrombomodulin)
- H1-2 (H1.2 linker histone, cluster member)
- CXADR (CXADR cell adhesion molecule)
- SLC2A3 (solute carrier family 2 member 3)
- YPEL5 (yippee like 5)
- NDRG1 (N-myc downstream regulated 1)
- SFTPC (surfactant protein C)
- FTH1 (ferritin heavy chain 1)
- VNN1 (vanin 1)
- H2BC8 (H2B clustered histone 8)
- H2BC12L (H2B clustered histone 12 like)
- MYO1B (myosin IB)
- GLS (glutaminase)
- HEXIM1 (HEXIM P-TEFb complex subunit 1)
- SPTSSA (serine palmitoyltransferase small subunit A)
- ATRX (ATRX chromatin remodeler)
- NR4A1 (nuclear receptor subfamily 4 group A member 1)
- HSPA6 (heat shock protein family A (Hsp70) member 6)
- PAPSS2 (3'-phosphoadenosine 5'-phosphosulfate synthase 2)
- BRD2 (bromodomain containing 2)
- IFIT1 (interferon induced protein with tetratricopeptide repeats 1)
- RBP4 (retinol binding protein 4)
- KDM3A (lysine demethylase 3A)
- HMOX1 (heme oxygenase 1)
- ALDH3B2 (aldehyde dehydrogenase 3 family member B2)
- KLHL21 (kelch like family member 21)
- KLF10 (KLF transcription factor 10)
- MSMO1 (methylsterol monooxygenase 1)
- CPB1 (carboxypeptidase B1)
- SULT1A1 (sulfotransferase family 1A member 1)
- IRF7 (interferon regulatory factor 7)
- H2AC6 (H2A clustered histone 6)
- RRAGD (Ras related GTP binding D)
- RBP1 (retinol binding protein 1)
- SFTPD (surfactant protein D)
- KCNK3 (potassium two pore domain channel subfamily K member 3)
- POR (cytochrome p450 oxidoreductase)
- DDX3Y (DEAD-box helicase 3 Y-linked)
- NPR3 (natriuretic peptide receptor 3)
- CD36 (CD36 molecule (CD36 blood group))
- ALDOA (aldolase, fructose-bisphosphate A)
- COL11A1 (collagen type XI alpha 1 chain)
- MXRA5 (matrix remodeling associated 5)
- FGFR3 (fibroblast growth factor receptor 3)
- EPHX1 (epoxide hydrolase 1)
- NEU1 (neuraminidase 1)
- HERC5 (HECT and RLD domain containing E3 ubiquitin protein ligase 5)
- PTGER4 (prostaglandin E receptor 4)
- TENT5A (terminal nucleotidyltransferase 5A)
- ZFP36 (ZFP36 zinc finger CCCH-type)
- AP3D1 (adaptor related protein complex 3 subunit delta 1)
- LAMP3 (lysosome associated membrane protein 3)
- MFAP3L (microfibril associated protein 3 like)
- DNAJC6 (DnaJ heat shock protein family (Hsp40) member C6)
- H2BC12 (H2B clustered histone 12)
- ERBB4 (erb-b2 receptor tyrosine kinase 4)
- QPRT (quinolinate phosphoribosyltransferase)
- CCDC92 (coiled-coil domain containing 92)
- IDI1 (isopentenyl-diphosphate delta isomerase 1)
- G6PD (glucose-6-phosphate dehydrogenase)
- CLC (Charcot-Leyden crystal galectin)
- SAT1 (spermidine/spermine N1-acetyltransferase 1)
- ATF3 (activating transcription factor 3)
- SIK1 (salt inducible kinase 1)
- CCDC85B (coiled-coil domain containing 85B)
- FABP4 (fatty acid binding protein 4)
- IP6K2 (inositol hexakisphosphate kinase 2)
- BCL11A (BCL11 transcription factor A)
- IFI27 (interferon alpha inducible protein 27)
- KRT19 (keratin 19)
- H2BC21 (H2B clustered histone 21)
- HSPA1A (heat shock protein family A (Hsp70) member 1A)
- DHCR24 (24-dehydrocholesterol reductase)
- PAPSS1 (3'-phosphoadenosine 5'-phosphosulfate synthase 1)
- ITGA6 (integrin subunit alpha 6)
- ASMTL (acetylserotonin O-methyltransferase like)
- FZD5 (frizzled class receptor 5)
- BTG1 (BTG anti-proliferation factor 1)
- FAM117A (family with sequence similarity 117 member A)
- PRKCZ (protein kinase C zeta)
- PIP5K1B (phosphatidylinositol-4-phosphate 5-kinase type 1 beta)
- HMGCR (3-hydroxy-3-methylglutaryl-CoA reductase)
- MAN1A1 (mannosidase alpha class 1A member 1)
- MAF (MAF bZIP transcription factor)
- EGR1 (early growth response 1)
- SQLE (squalene epoxidase)
- KIF2C (kinesin family member 2C)
- MTSS1 (MTSS I-BAR domain containing 1)
- C5AR1 (complement C5a receptor 1)
- IFI6 (interferon alpha inducible protein 6)
- GPC4 (glypican 4)

Down-regulated or lower (118):
- ACTG2 (actin gamma 2, smooth muscle)
- IGKC (immunoglobulin kappa constant)
- PLAT (plasminogen activator, tissue type)
- IARS1 (isoleucyl-tRNA synthetase 1)
- AXL (AXL receptor tyrosine kinase)
- AKT3 (AKT serine/threonine kinase 3)
- OLFM4 (olfactomedin 4)
- YBX3 (Y-box binding protein 3)
- SRGN (serglycin)
- AMIGO2 (adhesion molecule with Ig like domain 2)
- FOSL1 (FOS like 1, AP-1 transcription factor subunit)
- IGLV2-23 (immunoglobulin lambda variable 2-23)
- GSTM1 (glutathione S-transferase mu 1)
- POLE2 (DNA polymerase epsilon 2, accessory subunit)
- TFF1 (trefoil factor 1)
- HOXA10 (homeobox A10)
- CALML3 (calmodulin like 3)
- POSTN (periostin)
- OXTR (oxytocin receptor)
- KRT7 (keratin 7)
- NNT (nicotinamide nucleotide transhydrogenase)
- ARHGDIB (Rho GDP dissociation inhibitor beta)
- MCM3 (minichromosome maintenance complex component 3)
- CLU (clusterin)
- PNMA2 (PNMA family member 2)
- CCNA2 (cyclin A2)
- IGFBP2 (insulin like growth factor binding protein 2)
- CP (ceruloplasmin)
- TRIP13 (thyroid hormone receptor interactor 13)
- SUV39H1 (SUV39H1 histone lysine methyltransferase)
- BIRC5 (baculoviral IAP repeat containing 5)
- IGLJ3 (immunoglobulin lambda joining 3)
- IKBKE (inhibitor of nuclear factor kappa B kinase subunit epsilon)
- CXCL9 (C-X-C motif chemokine ligand 9)
- PYCR1 (pyrroline-5-carboxylate reductase 1)
- TARP (TCR gamma alternate reading frame protein)
- CDC45 (cell division cycle 45)
- NES (nestin)
- EMP3 (epithelial membrane protein 3 (MAM blood group))
- MYOF (myoferlin)
- PARP2 (poly(ADP-ribose) polymerase 2)
- TNFRSF11B (TNF receptor superfamily member 11b)
- MRPL3 (mitochondrial ribosomal protein L3)
- EMG1 (EMG1 N1-specific pseudouridine methyltransferase)
- ANXA1 (annexin A1)
- PSMB9 (proteasome 20S subunit beta 9)
- ZWINT (ZW10 interacting kinetochore protein)
- IGFBP3 (insulin like growth factor binding protein 3)
- SFN (stratifin)
- JADE2 (jade family PHD finger 2)
- SPRY2 (sprouty RTK signaling antagonist 2)
- RAD51AP1 (RAD51 associated protein 1)
- GBP1 (guanylate binding protein 1)
- TMEM176B (transmembrane protein 176B)
- DPYD (dihydropyrimidine dehydrogenase)
- GBP2 (guanylate binding protein 2)
- SPRED2 (sprouty related EVH1 domain containing 2)
- FBL (fibrillarin rRNA 2'-O-methyltransferase)
- CSRP1 (cysteine and glycine rich protein 1)
- RNF167 (ring finger protein 167)
- MCM5 (minichromosome maintenance complex component 5)
- S100A11 (S100 calcium binding protein A11)
- PBK (PDZ binding kinase)
- MCM10 (minichromosome maintenance 10 replication initiation factor)
- TYMS (thymidylate synthetase)
- CAST (calpastatin)
- RGS5 (regulator of G protein signaling 5)
- MAP1B (microtubule associated protein 1B)
- C3 (complement C3)
- CBR3 (carbonyl reductase 3)
- SORBS3 (sorbin and SH3 domain containing 3)
- GINS2 (GINS complex subunit 2)
- CDC25A (cell division cycle 25A)
- TFPI2 (tissue factor pathway inhibitor 2)
- SULF1 (sulfatase 1)
- FXYD5 (FXYD domain containing ion transport regulator 5)
- IFRD2 (interferon related developmental regulator 2)
- NNMT (nicotinamide N-methyltransferase)
- MLLT11 (MLLT11 transcription factor 7 cofactor)
- DUT (deoxyuridine triphosphatase)
- MMP7 (matrix metallopeptidase 7)
- TRIP6 (thyroid hormone receptor interactor 6)
- IGL (immunoglobulin lambda locus)
- RRM1 (ribonucleotide reductase catalytic subunit M1)
- FOXM1 (forkhead box M1)
- F3 (coagulation factor III, tissue factor)
- RAD51 (RAD51 recombinase)
- CXCL14 (C-X-C motif chemokine ligand 14)
- PSMB8 (proteasome 20S subunit beta 8)
- MCM7 (minichromosome maintenance complex component 7)
- KRT17 (keratin 17)
- RFTN1 (raftlin, lipid raft linker 1)
- GINS1 (GINS complex subunit 1)
- TNC (tenascin C)
- CNN1 (calponin 1)
- COL4A2 (collagen type IV alpha 2 chain)
- FHL2 (four and a half LIM domains 2)
- LRIG1 (leucine rich repeats and immunoglobulin like domains 1)
- TGFB1I1 (transforming growth factor beta 1 induced transcript 1)
- ACTN1 (actinin alpha 1)
- TP63 (tumor protein p63)
- PHGDH (phosphoglycerate dehydrogenase)
- PLAC8 (placenta associated 8)
- PCLAF (PCNA clamp associated factor)
- FIS1 (fission, mitochondrial 1)
- KRT18 (keratin 18)
- BHLHE41 (basic helix-loop-helix family member e41)
- S100A2 (S100 calcium binding protein A2)
- WNT5A (Wnt family member 5A)
- EGFR (epidermal growth factor receptor)
- MYLK (myosin light chain kinase)
- PLAAT4 (phospholipase A and acyltransferase 4)
- GSTM2 (glutathione S-transferase mu 2)
- IGFBP7 (insulin like growth factor binding protein 7)
- MCM2 (minichromosome maintenance complex component 2)
- TPM1 (tropomyosin 1)
- PCNA (proliferating cell nuclear antigen)
- NIBAN1 (niban apoptosis regulator 1)

Set: LJP006 HS578T 24H-BI-2536-10
